Organism: Mus musculus (genes given as human orthologs)
Source: ChEA3 benchmark signatures
Content: genes that go up after a single transcription factor is knocked out, knocked down or overexpressed (GEO study)

Genes (279):
ACTR6, ADCK1, ADGRG1, AHSP, ALAS2, ALDH2, ALDH3B1, ALOX15, ALOX5, ALOX5AP, ANK1, ANLN, ANXA2, AP1G2, AQP1, AQP9, ARHGAP19, ARRDC4, ATF3, ATP1A3, AURKB, BHLHE40, BLVRB, BMPR1A, C3,
C5AR1, CAMP, CASP1, CBR4, CCL3, CCL4, CCNA2, CCNB2, CCR5, CCRL2, CD163L1, CD180, CD24, CD33, CD36, CD44, CD74, CD79A, CDCA3, CDK1, CDKN1A, CEACAM1, CHST11, CKAP4, CLEC12A,
CPA3, CSF2RA, CSF2RB, CTLA4, CTSE, CTSG, CTSH, CXCL10, CXCL2, CXCR2, CXCR3, CXCR5, CYBB, CYP17A1, CYP27A1, DDX3Y, DLG5, DMRTA1, DUS2, ECM2, ELANE, ENTPD1, EOMES, F13A1, FADS2,
FAM78B, FARP1, FCER1G, FCGR2B, FCGR3A, FCRLA, FGR, FHDC1, FLT3, FN1, FOSB, GADD45B, GADD45G, GAPT, GAS7, GEM, GRN, GSAP, GSTO1, GTPBP10, GVINP1, GYPA, GZMB, GZMK, GZMM,
H1-0, H2AC4, H2AZ1, H4C2, H4C6, HEATR9, HEMGN, HMBS, HMMR, HOPX, HP, HSPA1B, IER3, IFI30, IFITM1, IFITM2, IFITM3, IFNG, IGHG3, IGHM, IGKC, IGKJ1, IGSF6, IL12RB2, IL15RA,
IL18RAP, IL2RA, IRF4, IRF8, ITGAM, ITGAX, JCHAIN, KCNJ8, KCNK5, KDM5D, KEL, KLRC1, KLRC3, KLRK1, KMO, KRTAP20-2, KRTAP4-1, LCE1B, LCN2, LGALS3, LILRA6, LILRB1, LILRB4, LIX1, LMO2,
LPIN1, LRG1, LRRK1, LTA, LTF, LY6D, LY86, LYN, MAP3K8, MEF2C, MFSD2A, MIR223, MKI67, MMP8, MMP9, MPEG1, MPO, MPV17L2, MT2A, MYADM, MYB, MYO1F, NAPSA, NCAPG2, NCR1,
NFKBID, NFKBIE, NFKBIZ, NPRL3, NR1I3, NR1I4, NR2F6, NR4A1, NR4A2, NSL1, NXPE2, OSBPL3, PDZK1IP1, PGLYRP1, PHLDA1, PIK3AP1, PILRA, PLBD1, PLD4, PLEK, PLK1, PLTP, POU6F1, PPM1J, PRG2,
PRL, PRTN3, PSMA2, PTPRJ, QRFP, RHAG, RHD, RILPL2, RNASE6, RNF157, RNF39, RNF43, RNY3, RPA3, RPL10L, RRM2, RSAD2, RUNX2, RYK, S100A1, S100A4, S100A6, S100A8, S100A9, S1PR5,
SAMD3, SASH3, SCPEP1, SELP, SIRPA, SLAMF7, SLC10A4, SLC14A1, SLC4A1, SLC6A9, SMIM3, SMPDL3B, SMR3A, SNCA, SNORA70, SNORD118, SNORD14E, SNORD33, SPAG5, SPI1, SPTB, ST3GAL5, STOM, SULF2, SYK,
TBX21, TCF4, TGFBI, THBS1, TIGIT, TMEM163, TNFRSF9, TPX2, TRAV12-2, TREM1, TSEN15, TSEN2, TSHZ3, TSPAN33, TSPAN4, TSPO2, TTC39B, TXK, TYROBP, UBE2C, UBE2L6, UNC93B1, UTF1, UTY, XCL1,
ZBTB10, ZDHHC2, ZEB2, ZIK1

Experiment: AIRE KO MOUSE GSE30129 CREEDSID GENE 1676 UP
